scopolamine N-oxide-6335
Homo sapiens, Harmonizome dataset CMAP Signatures of Differentially Expressed Genes for Small Molecules

Set type: small molecule perturbation
Association: gene-small molecule associations by differential expression of gene following small molecule perturbation
Measurement: gene expression by microarray

Increased expression (97):
- HLA-DOA (major histocompatibility complex, class II, DO alpha)
- DRC4 (dynein regulatory complex subunit 4)
- SFTPB (surfactant protein B)
- MB (myoglobin)
- NSD1 (nuclear receptor binding SET domain protein 1)
- SLC15A1 (solute carrier family 15 member 1)
- NUP214 (nucleoporin 214)
- DST (dystonin)
- ZNF174 (zinc finger protein 174)
- PDLIM7 (PDZ and LIM domain 7)
- FEZ1 (fasciculation and elongation protein zeta 1)
- CEP350 (centrosomal protein 350)
- STBD1 (starch binding domain 1)
- DOCK5 (dedicator of cytokinesis 5)
- TTC38 (tetratricopeptide repeat domain 38)
- MRPS12 (mitochondrial ribosomal protein S12)
- BRF1 (BRF1 general transcription factor IIIB subunit)
- IGHM (immunoglobulin heavy constant mu)
- IL1RAPL2 (interleukin 1 receptor accessory protein like 2)
- SPSB3 (splA/ryanodine receptor domain and SOCS box containing 3)
- RIMS3 (regulating synaptic membrane exocytosis 3)
- ARVCF (ARVCF delta catenin family member)
- CABYR (calcium binding tyrosine phosphorylation regulated)
- BAIAP3 (BAI1 associated protein 3)
- PTPN1 (protein tyrosine phosphatase non-receptor type 1)
- KCNIP1 (potassium voltage-gated channel interacting protein 1)
- MVK (mevalonate kinase)
- CACNG4 (calcium voltage-gated channel auxiliary subunit gamma 4)
- GM2A (ganglioside GM2 activator)
- SAP30 (Sin3A associated protein 30)
- LY6G6C (lymphocyte antigen 6 family member G6C)
- IL33 (interleukin 33)
- SYNJ2 (synaptojanin 2)
- MYL4 (myosin light chain 4)
- FBXO31 (F-box protein 31)
- MLLT10 (MLLT10 histone lysine methyltransferase DOT1L cofactor)
- DAG1 (dystroglycan 1)
- INO80B (INO80 complex subunit B)
- INPP5B (inositol polyphosphate-5-phosphatase B)
- CLCN4 (Cl-/H+ antiporter 4)
- LAMA4 (laminin subunit alpha 4)
- TOP3A (DNA topoisomerase III alpha)
- DENND3 (DENN domain containing 3)
- FRMPD1 (FERM and PDZ domain containing 1)
- DNAJB5 (DnaJ heat shock protein family (Hsp40) member B5)
- N4BP1 (NEDD4 binding protein 1)
- ELF3 (E74 like ETS transcription factor 3)
- HLA-DMA (major histocompatibility complex, class II, DM alpha)
- PARM1 (prostate androgen-regulated mucin-like protein 1)
- FAM13A (family with sequence similarity 13 member A)
- MARK4 (microtubule affinity regulating kinase 4)
- APOLD1 (apolipoprotein L domain containing 1)
- PPARA (peroxisome proliferator activated receptor alpha)
- PRKG2 (protein kinase cGMP-dependent 2)
- NR4A1 (nuclear receptor subfamily 4 group A member 1)
- H3C7 (H3 clustered histone 7)
- NOX1 (NADPH oxidase 1)
- RGS5 (regulator of G protein signaling 5)
- GAL3ST4 (galactose-3-O-sulfotransferase 4)
- RIMS2 (regulating synaptic membrane exocytosis 2)
- EPB41L4B (erythrocyte membrane protein band 4.1 like 4B)
- POLR2J4 (RNA polymerase II subunit J4 (pseudogene))
- MED16 (mediator complex subunit 16)
- ANKLE2 (ankyrin repeat and LEM domain containing 2)
- CDK5RAP2 (CDK5 regulatory subunit associated protein 2)
- CLN6 (CLN6 transmembrane ER protein)
- ARHGAP24 (Rho GTPase activating protein 24)
- USB1 (U6 snRNA biogenesis phosphodiesterase 1)
- CYBA (cytochrome b-245 alpha chain)
- LDB3 (LIM domain binding 3)
- MTHFR (methylenetetrahydrofolate reductase)
- BRF2 (BRF2 general transcription factor IIIB subunit)
- MANBA (mannosidase beta)
- ARHGAP33 (Rho GTPase activating protein 33)
- NEBL (nebulette)
- CDC25A (cell division cycle 25A)
- PAPPA2 (pappalysin 2)
- PAFAH2 (platelet activating factor acetylhydrolase 2)
- ADAM28 (ADAM metallopeptidase domain 28)
- WWOX (WW domain containing oxidoreductase)
- TENM1 (teneurin transmembrane protein 1)
- XIAP (X-linked inhibitor of apoptosis)
- GPR3 (G protein-coupled receptor 3)
- ELK4 (ETS transcription factor ELK4)
- PKP3 (plakophilin 3)
- SEMA4D (semaphorin 4D)
- ICAM5 (intercellular adhesion molecule 5)
- DCTN1 (dynactin subunit 1)
- ENOX2 (ecto-NOX disulfide-thiol exchanger 2)
- UBE3B (ubiquitin protein ligase E3B)
- SERPINA1 (serpin family A member 1)
- IKZF5 (IKAROS family zinc finger 5)
- PRSS22 (serine protease 22)
- H4C2 (H4 clustered histone 2)
- SHMT1 (serine hydroxymethyltransferase 1)
- SLC1A7 (solute carrier family 1 member 7)
- BTD (biotinidase)

Decreased expression (98):
- THBS3 (thrombospondin 3)
- STIM1 (stromal interaction molecule 1)
- SLC2A6 (solute carrier family 2 member 6)
- ZNF33B (zinc finger protein 33B)
- MRPS34 (mitochondrial ribosomal protein S34)
- ERN2 (endoplasmic reticulum to nucleus signaling 2)
- ANKRD13C-DT (ANKRD13C divergent transcript)
- TSPAN8 (tetraspanin 8)
- LRP5L (LDL receptor related protein 5 like (pseudogene))
- CCDC106 (coiled-coil domain containing 106)
- PPM1G (protein phosphatase, Mg2+/Mn2+ dependent 1G)
- IL11RA (interleukin 11 receptor subunit alpha)
- PACS1 (phosphofurin acidic cluster sorting protein 1)
- WBP2 (WW domain binding protein 2)
- TEAD3 (TEA domain transcription factor 3)
- PSKH1 (protein serine kinase H1)
- TAGLN3 (transgelin 3)
- ADGRF1 (adhesion G protein-coupled receptor F1)
- LHFPL2 (LHFPL tetraspan subfamily member 2)
- ATP13A2 (ATPase cation transporting 13A2)
- NRTN (neurturin)
- PLCB3 (phospholipase C beta 3)
- HIRA (histone cell cycle regulator)
- SPSB1 (splA/ryanodine receptor domain and SOCS box containing 1)
- POMT2 (protein O-mannosyltransferase 2)
- ELAVL2 (ELAV like RNA binding protein 2)
- RAB4B (RAB4B, member RAS oncogene family)
- PAN2 (poly(A) specific ribonuclease subunit PAN2)
- PLEKHO2 (pleckstrin homology domain containing O2)
- FGF13 (fibroblast growth factor 13)
- POLA2 (DNA polymerase alpha 2, accessory subunit)
- ACAD10 (acyl-CoA dehydrogenase family member 10)
- ABT1 (activator of basal transcription 1)
- RPS6KA1 (ribosomal protein S6 kinase A1)
- SIX1 (SIX homeobox 1)
- SLC4A2 (solute carrier family 4 member 2)
- ZBTB48 (zinc finger and BTB domain containing 48)
- PRPH (peripherin)
- TUBA3C (tubulin alpha 3c)
- RPUSD2 (RNA pseudouridine synthase domain containing 2)
- TRIM9 (tripartite motif containing 9)
- CHPF (chondroitin polymerizing factor)
- TMEM183A (transmembrane protein 183A)
- CCDC85C (coiled-coil domain containing 85C)
- LRP3 (LDL receptor related protein 3)
- SECTM1 (secreted and transmembrane 1)
- CHST8 (carbohydrate sulfotransferase 8)
- USP5 (ubiquitin specific peptidase 5)
- MRPL41 (mitochondrial ribosomal protein L41)
- PHLPP1 (PH domain and leucine rich repeat protein phosphatase 1)
- RAB3IL1 (RAB3A interacting protein like 1)
- FAM131A (family with sequence similarity 131 member A)
- HOXA2 (homeobox A2)
- INPP5A (inositol polyphosphate-5-phosphatase A)
- NDUFAF7 (NADH:ubiquinone oxidoreductase complex assembly factor 7)
- HOXA4 (homeobox A4)
- TESK2 (testis associated actin remodelling kinase 2)
- CORO2A (coronin 2A)
- CEP131 (centrosomal protein 131)
- JHY (junctional cadherin complex regulator)
- SNHG3 (small nucleolar RNA host gene 3)
- NLRX1 (NLR family member X1)
- RPAP1 (RNA polymerase II associated protein 1)
- SLC17A5 (solute carrier family 17 member 5)
- CHKB (choline kinase beta)
- TRIM45 (tripartite motif containing 45)
- ASB13 (ankyrin repeat and SOCS box containing 13)
- SRBD1 (S1 RNA binding domain 1)
- ACP2 (acid phosphatase 2, lysosomal)
- MAP4K2 (mitogen-activated protein kinase kinase kinase kinase 2)
- GRWD1 (glutamate rich WD repeat containing 1)
- IFT56 (intraflagellar transport 56)
- ZNF189 (zinc finger protein 189)
- FSTL3 (follistatin like 3)
- SLITRK5 (SLIT and NTRK like family member 5)
- SH2D4A (SH2 domain containing 4A)
- ZNF668 (zinc finger protein 668)
- METTL25B (methyltransferase like 25B)
- CLEC2B (C-type lectin domain family 2 member B)
- SLC46A3 (solute carrier family 46 member 3)
- ZBTB3 (zinc finger and BTB domain containing 3)
- NECAP2 (NECAP endocytosis associated 2)
- GALNT14 (polypeptide N-acetylgalactosaminyltransferase 14)
- ERF (ETS2 repressor factor)
- TOMM22 (translocase of outer mitochondrial membrane 22)
- ALS2CL (ALS2 C-terminal like)
- ZNF85 (zinc finger protein 85)
- ZNF747 (zinc finger protein 747)
- IFIT2 (interferon induced protein with tetratricopeptide repeats 2)
- CLDN11 (claudin 11)
- MOXD1 (monooxygenase DBH like 1)
- LZTR1 (leucine zipper like post translational regulator 1)
- SHROOM2 (shroom family member 2)
- CORT (cortistatin)
- ADCY7 (adenylate cyclase 7)
- STIMATE (STIM activating enhancer)
- APH1B (aph-1B gamma-secretase subunit)
- PYCARD (PYD and CARD domain containing)
